Set: Fluphenazine-45 uM in DMSO-Rat-Primary rat hepatocytes-0.67d
Species: Rattus norvegicus
Database: Enrichr library DrugMatrix
Set type: genes differentially expressed in rat or human cells and tissues after a compound
Resource: https://ntp.niehs.nih.gov/drugmatrix/

Up-regulated or higher (297):
Etf1, Psat1, Tsn, Gabarap, Bax, Hspa8, Bckdhb, Pelo, Churc1, Tmem38b, Tprg1l, Yae1, Lamp2, Tacr1, Kti12, Manf, Eif4ebp1, Eif4g2, Cnn3, Nupr1, Haus8, Hmgcr, Sc5d, Hmgcs1, Cnppd1,
LOC100912041, Ccdc86, Banf1, Wbp2, Stk10, Itgb1, Btf3, Tmem254, Gpnmb, Snx5, Srxn1, Lamtor3, Lss, Rab11fip5, Eef1b2, Thada, Acss2, Maml3, Klf6, Trappc2l, Slc39a10, G6pd, Acsl4, Map2k5, Klf4,
Ntmt1, Ssx2ip, Ndrg1, Ctsl, Serpina3m, Cd63, Rsad2, Fads3, Ctsf, Fdft1, Plbd2, Tuba1b, Paics, Eif4e2, Herpud1, Rnps1, P4hb, Map2k1, Dpp7, Manba, Serp1, Spcs3, Pmvk, Kcna2, Pawr,
Acy1, Hspb8, Rab5if, Tmem256, Psmd4, Dnajb9, Tfrc, Gc, Cycs, Prelid1, Atp6ap2, Npc2, Ldha, Me1, Fosl1, Degs1, Uap1l1, Tmed7, Gadd45a, Ifrd1, Plpp5, Rpl10a, Nlgn2, C17h6orf62-ps1, Dnajc3,
Creg1, Iars1, Lcn2, Casp4, Hrg, Washc5, Tceal9, Rnaset2, Vdac2, Fetub, Vegfb, Arl8b, Eif5, Sqle, Eif2s2, Spns1, Cisd2, Apoa5, Slc17a5, Gdf15, Oser1, Commd6, Rpl10, Tollip, Dohh,
Pmm2, Nxt1, Erlin1, Ppp2ca, Lmbrd1, Eif4a1, Tsc22d2, Smim14, Rbm3, Hspa5, Secisbp2l, Tmem147, P2ry2, Npm1, Atp6v0b, Ubqln1, Sigmar1, Comt, Cyp2c11, Grhpr, Canx, Ppif, Eef2, Idi1, Tmem97,
Rps3a, Srm, Jpt2, Gars1, Cstb, Rpl6, Dnase2b, Tmem11, Sod2, Isg20l1, Psph, Atic, Odc1, Nsdhl, Cnn2, Sult1e1, Ppp1r15a, Grn, Gtpbp2, Ybx3, Sars1, Zranb2, Stmn1, Pdia4, Atp6v1c1,
Fkbp1a, Rad23b, Lamtor1, Cyp51, Hnrnpf, Zwint, Adh1c, Fads1, Osbp, Pdcd6, Mapk6, Jtb, Eif3a, RGD1565157, Casp7, Utp3, Atp6v1h, Tars1, Rhoa, Dot1l, Armc10, Cuta, Acly, Scamp4, Eif2s1,
Wars1, Rpl23, Commd8, Timcc, Ybx1, Abcf1, Slc7a5, Pitpnb, Rnh1, Anapc11, Rpl39, Rps17, Minpp1, Cdc42, Lgals3, Vps11, Ccng1, Phb2, Sec22b, Wdr12, Alb, Yars1, Dennd5a, Asns, Hmox1,
Slpi, Rpl12, Abi1, Commd9, Plin3, Abcc4, Txndc12, Tpp1, Nsa2, Bri3, Wfdc2, Mat2b, Timm13, Mthfd2, Lars1, Hsd3b7, Hadhb, Agt, Pdrg1, Egln1, RGD1563521, Fasn, Hbs1l, Pno1, Atf3,
Dgat2, Mrto4, Slc2a1, Hikeshi, Cc2d1b, Nme6, Lbp, Brd2, Glmp, Ap1ar, Mtdh, Ube2b, Sdcbp, Hbp1, Atp6v1a, Anpep, Slc6a9, Uso1, Pnrc2, Mvd, Atp6v1f, Mvk, Plk2, Mag, Timm8a1,
Ppp2r1b, Adipor2, Glod5, Gnptg, Rab24, Litaf, Mtch2, Desi2, Timm10, Ran, Orm1, Psme3, Cacul1, Eif3g, Slc3a2, Stx4, Msmo1, Brk1, Optn, Acox1, G0s2, Tecpr1

Down-regulated or lower (303):
A2m, Abcb11, Acaa2, Acadl, Acadvl, Acta1, Adi1, Auh, Agrn, Ak3, Akr1a1, Akr7a3, Aldh3a2, Ankrd13c, Apcs, Apoa1, Apoa2, Apoe, Arap1, Arf4, Arhgap8, Arl6ip5, Asgr1, Atp5f1a, Atp5f1c,
Atp5f1d, Atp5mc3, Atp5mf, Atp5pb, Avpr1a, Babam2, Bcap31, Bnip3l, Bola1, Bsg, Btbd2, Bzw1, C13h1orf115, C1h19orf12, C1s, C2, C3, C4bpa, C4bpb, Ca3, Calm2, Calm3, Cav1, Cavin3, Cd1d1,
Cd302, Cdh1, Cideb, Cldn3, Clp1, Clu, Cnp, Copb2, Cops6, Cops9, Cpb2, Cr1l, Creld2, Cryab, Csrp1, Cxcl1, Cxcl11, Cxcl9, Cxxc5, Cyb5a, Cyp1a2, Cyp2c22, Cyp2e1, Cyp4f6, Dhrs1,
Diaph1, Dio3, Dlc1, Dnpep, Dpp4, Dram2, Dusp3, Dync1i2, Dynll1, Ebpl, Ei24, Enpp3, Ephx1, Esd, Ethe1, F5, Fabp7, Flna, Gbe1, Gclc, Gda, Gldc, Glul, Glyatl2, Gnb1,
Grpel1, Gsta2, Gstm1, Gsta3, Gstt3, Hacd2, Hadh, Hmgn1, Hmgn3, Hnrnpa1, Hnrnpm, HSD3B, Hspe1, Ilk, Immt, Irf1, Itih3, Itih4, Itm2c, Itpa, Kat2b, Kdelr1, Kgd4, Khk, Pnp, Lamp1,
Lamtor2, Lcat, Ldhal1, LOC100125365, LOC100910973, LOC120101643, LOC685548, Lrpap1, Lsr, Lurap1l, Lyplal1, Mal2, Mdh2, Mfge8, Mgat1, Mgmt, Mif, Mkln1, Mpc1, Mrfap1, Mrpl16, Mrps12, Mrps30, Msrb1, Mtarc2,
Mtmr11, Mxd4, Nap1l4, Naxe, Ndufa3, Ndufa5, Ndufaf8, Ndufb10, Ndufb11, Ndufb8, Nfe2l2, Ninj1, Nipsnap3a, Nme2, Nme3, Nrep, Nt5e, Nudt16l1, Osgin1, Pabir1, Pacc1, Pacsin3, Pah, Park7, Pdcd6ip,
Pdlim1, Pecr, Pgam1, Pgap6, Pgk1, Pgrmc1, Pigr, Pkdcc, Pkp2, Plpp2, Pnrc1, Ppdpf, Ppfibp1, Ppp1r3c, Ppp2cb, Prdx1, Psma2, Psma5, Psma6, Psmb10, Psmb3, Psmb4, Psmb9, Psme1, Psme2,
Ptgr1, Pts, Pttg1ip, Pyroxd2, Rab11a, Rarres2, Rbbp7, Rbis, Rbp1, Reln, Retsat, RGD1561181, RGD1564906, Rhoc, Rnase4, Rnf128, Rnf130, Rnls, Rps11, Rps20, Rps8, Rras, S100a16, Sdhb, Sec11a,
Selenbp1, Selenof, Selenop, Serpina10, Serpina3c, Serpina3n, Serpinb9, Serping1, Sh3bgr, Slc16a3, Slc22a18, Slc39a4, Slc40a1, Slc4a4, Snrnp27, Snrpel1, Snw1, Snx3, Sod1, Sox4, Spp2, Sptbn1, Sqor, Srd5a1, Ssr2,
St3gal6, Stap2, Stmp1, Stradb, Sult1a1, Swi5, Tagln, Tagln2, Tardbp, Tcp1, Tes, Tgm2, Tm4sf4, Tm9sf1, Tmed10, Tmed9, Tmem14c, Tmem176a, Tmem223, Tmem50a, Tomm22, Tpt1, Tram1, Trap1, Trappc1,
Trappc13, Tsen34, Tspan3, Tspan31, Tst, Ttn, Tubb4b, Uba2, Ube2l6, Ubl3, Ugdh, Ugp2, UGT1A6, Ugt2b15, Uqcrh, Urah, Urod, Usp5, Vdac3, Vegfa, Vmp1, Vps9d1, Vtn, Xpo7, Yipf1,
Zfand6, Zfp36l1
